Organism: Homo sapiens
Source: Enrichr library LINCS L1000 CRISPR KO Consensus Sigs
Set type: genes differentially expressed after knockdown, knockout, mutation or overexpression of the named gene
Resource: https://maayanlab.cloud/sigcom-lincs/#/Download

Up-regulated or higher (246):
ACADM, ACAP1, ACAT2, ACTG2, ACTR3, ADH5, ADK, ADM, ADSL, AGT, AKAP8, ANK3, ANO3, ANXA6, APOBEC3B, ARHGAP15, ARL6IP5, ARPC5, ARPP19, ASNSD1, ATM, ATP5F1C, ATRAID, B3GNT2, BAX,
BCL11A, BCL11B, BCL2A1, BEX3, BIN2, BPHL, BTG3, BTK, C1QBP, CA12, CAPN3, CARHSP1, CCNA2, CCNB1IP1, CCR7, CD200, CD300A, CD36, CD48, CD52, CD59, CD69, CD96, CDH19, CDHR1,
CEBPD, CHI3L1, CHL1, CLEC2B, CNR1, COG7, COL9A3, COMMD8, COPS4, COX7A2L, CRABP1, CRELD2, CTSD, CTSG, CTSW, CXCL12, DARS2, DCT, DCUN1D4, DCXR, DEK, DHFR, DMD, DNAJA3, DNAJC7,
DNASE1L3, DNMT3B, EAPP, EDN1, EVI2A, FABP5, FAM162A, FAR2, GBE1, GGH, GJA1, GMFG, GPM6A, GPM6B, GPSM3, GRB7, GSTM3, GYPC, HACD2, HADH, HBD, HEY1, HINT1, HIRA, HMGN4,
HS2ST1, HSD11B2, HSDL2, HTRA1, ID4, IFITM1, IL2RB, IL2RG, ITM2A, ITPRID2, JCHAIN, KCTD20, KIFC1, KLF9, KLRB1, LAGE3, LAPTM4B, LCP1, LCP2, LMNB1, LPAR6, LPL, LRRC8D, LRRN3, LSM3,
LSM5, LXN, LYVE1, MAP2K6, ME2, METRN, METTL9, MIA, MMADHC, MMD, MPC1, MPHOSPH8, MRPL17, MRPL35, MRTFB, NDUFAB1, NDUFB1, NDUFB5, NDUFS1, NETO2, NID1, NOTCH1, NOX1, NPIPB3, NPTX1,
NREP, NRGN, NRN1, NTS, NUDT9, NVL, PADI2, PAICS, PAN2, PCYOX1L, PDIA3, PECR, PENK, PF4, PHF20, PIP5K1A, PLK1, PLP1, POLE2, POSTN, PPBP, PRB1, PRG2, PSMD10, PTPN22,
PTPN7, PTPRZ1, PTX3, QPRT, RAD23B, RCN1, RCN2, RGS1, RGS10, RGS4, RIPOR2, RNF125, RNF167, RPA3, RPL26L1, RPP40, RPS27L, RRS1, RSL24D1, S100A8, S100A9, S100B, SAMSN1, SCGB2A1, SDHD,
SEC11A, SEC23A, SELL, SH3YL1, SIRT5, SIX3, SKP1, SLC26A2, SLC38A2, SLC5A6, SNCA, SNRPB2, SNRPG, SORT1, SOX10, SPCS1, SPTSSA, SRGN, SRPRB, SSR1, STK10, SV2A, TARP, TBX2, TDP2,
TEK, TEX30, TGFBR3, THOC7, TIMM22, TMEM14B, TMEM158, TMEM168, TMEM47, TNC, TPM4, TRMT2B, TRPV2, TXNDC9, UBE2NL, UGP2, UQCRC2, VPS26C, WDR12, ZG16, ZIC1

Down-regulated or lower (248):
RGS5, KLK10, ZBED2, FGFR1, BICC1, KRAS, MALL, BIK, THBS4, SORD, CTSE, BLNK, MET, SLC2A6, DDAH1, ARG2, UBA1, PLXND1, MSLN, VPREB1, ETS2, IRAK1, C3, PSAP, CUX1,
SGPL1, CX3CR1, CRISPLD2, SPINK1, F13A1, EGR1, PDZK1, CLTA, PCSK5, PLEKHA5, ANO1, C1S, GOLM1, COL6A2, TPSAB1, SULT1C2, PLXNB2, PLK2, GPX3, SPRED2, CFH, CLGN, SLC7A11, POR, MLXIP,
KRT18, TMEM176B, BMP4, IGFBP1, LRP10, CILP, GRHPR, BHLHE41, BGN, OSR2, UBXN6, ZNF532, PMEPA1, FCGRT, SERPINA1, RHOB, AQP1, TNFSF10, SLC30A1, SLIT2, ZHX2, GAS6, EZR, POU2AF1, GNA11,
IL20RA, SPON2, WDR45, ANXA3, FGFR3, COPS7A, PINK1, NUAK1, MED13, OLFML1, OGN, HLA-B, COL15A1, TMCC1, CHST15, SLC25A37, TGM2, TGFA, SMURF1, SPINT2, MX1, APLP2, TIMM17B, CTSH, MSMB,
IRS1, ASPN, ELN, CTBP2, MS4A6A, AKR1B10, CD81, MGLL, HSPB8, BTG2, PDGFD, MAGEB2, DPYSL2, TSPAN8, YBX3, SERPINB5, LAMB3, TNFAIP2, SH3GLB2, SQSTM1, ALDH2, COL16A1, G0S2, DTX4, DAAM2,
KRT7, PFKFB3, PTPRE, QPCT, BAD, RABEP2, DKK2, COL14A1, DPT, SERPING1, OLFM4, OMD, AXL, EPHA2, FBN2, HERPUD1, MYO1D, GPD1L, S100A2, MXRA5, BMP2, CAPNS1, DRAM1, CYB5R2, TCF4,
FMOD, TACSTD2, RBM47, PROCR, ST18, ISLR, WDR13, KANK2, TBC1D9, RGCC, TFF2, CLU, XPO7, TNS3, CD163, HSPA1A, SH3BP4, CP, DCAF10, VCP, GC, FIS1, BCL2L1, MYOF, AMDHD2,
STK39, FGD6, CCN2, GSTP1, RIN2, SLC1A3, PTK2, RGS13, RRAGA, SETBP1, EFHD2, CD9, KRT19, S100A11, NMU, TPSB2, TNS1, ALDH1A1, SHTN1, AKR1C3, STAT6, AOPEP, CTSZ, INSR, COL5A1,
KCNJ16, VWF, HMGCS1, BPGM, IGF1, CFB, MICAL2, SEL1L3, PDGFRL, NBL1, RRAD, SDC4, PERP, IGF2BP3, PLTP, ZNF423, TXLNA, MTUS1, MN1, ADIRF, STC2, MAFB, ANOS1, FUCA1, SIK1,
CST3, PTGDS, MMP7, KLK11, KLF4, IFI27, SLC24A3, AEBP1, DNAJB2, FBLN1, NCOR2, CDC34, STAT3, ACADVL, NKX3-1, HNMT, ACSL1, POLR2J, LOXL1, STIP1, CAPG, MAN2A1, FAM50A

Gene list: C7ORF72
